CPC004 HA1E 24H-duloxetine hydrochloride-10.0
Homo sapiens, Enrichr library LINCS L1000 Chem Pert

Set type: genes differentially expressed after treatment with a drug or compound
Resource: https://clue.io/

Up-regulated or higher (40):
ACSF2, ADH5, ALOX5AP, AMDHD2, AMZ2, ANXA2P1, ANXA2P2, APOC4, APOE, ARHGAP28, ASGR2, ASRGL1, BID, BRCA2, CASP6, CBLL1, CDHR1, CEP97, CRB1, DSG2, DYNC1LI2, ERLIN1, F3, HUS1, IFT81,
IL16, IPPK, KANSL1L, MELK, NOTCH1, OPRM1, PLA2G2E, PSMD9, PTK2B, RPL18, SMC1A, SNCA, TALDO1, TANC2, TRIM13

Down-regulated or lower (39):
- ARHGAP26 (Rho GTPase activating protein 26)
- ARID1A (AT-rich interaction domain 1A)
- ARSD (arylsulfatase D)
- ATF7IP (activating transcription factor 7 interacting protein)
- BEX4 (brain expressed X-linked 4)
- BIRC3 (baculoviral IAP repeat containing 3)
- BMP15 (bone morphogenetic protein 15)
- BRD3OS (BRD3 opposite strand)
- CAPN1 (calpain 1)
- CASP2 (caspase 2)
- CCND2 (cyclin D2)
- CDC42BPA (CDC42 binding protein kinase alpha)
- CTTN (cortactin)
- DFFB (DNA fragmentation factor subunit beta)
- DR1 (down-regulator of transcription 1)
- DTNA (dystrobrevin alpha)
- ERAL1 (Era like 12S mitochondrial rRNA chaperone 1)
- GADD45B (growth arrest and DNA damage inducible beta)
- GM2A (ganglioside GM2 activator)
- GRN (granulin precursor)
- GUF1 (GTP binding elongation factor GUF1)
- HAVCR1 (hepatitis A virus cellular receptor 1)
- ITCH (itchy E3 ubiquitin protein ligase)
- KAZN (kazrin, periplakin interacting protein)
- KIF14 (kinesin family member 14)
- LAMB4 (laminin subunit beta 4)
- LSM14A (LSM14A mRNA processing body assembly factor)
- MARS1 (methionyl-tRNA synthetase 1)
- MICALL1 (MICAL like 1)
- NKAPD1 (NKAP domain containing 1)
- NUP62 (nucleoporin 62)
- PIGF (phosphatidylinositol glycan anchor biosynthesis class F)
- PTPRC (protein tyrosine phosphatase receptor type C)
- SHTN1 (shootin 1)
- SPAG1 (sperm associated antigen 1)
- TARBP1 (tRNA guanosine 2 -O-methyltransferase TARBP1)
- TGFB1 (transforming growth factor beta 1)
- TLCD3A (TLC domain containing 3A)
- ZNF10 (zinc finger protein 10)
